Organism: Homo sapiens
Source: Harmonizome dataset LINCS L1000 CMAP Signatures of Differentially Expressed Genes for Small Molecules
Set type: small molecule perturbation
Association: gene-small molecule associations by differential expression of gene following small molecule perturbation
Measurement: gene expression by L1000 assay

Increased expression (164):
1060P11.3, ABHD4, ABLIM1, ACKR3, ACTA2, ADAMTS1, ADIRF, ALCAM, ANXA4, AOPEP, APOL1, ASPN, ASS1, ATF3, ATP2B4, BNIP3L, BTG1, BTG2, C1orf54, C1R, C1S, CAPN1, CBLB, CD24, CD47,
CDKN1C, CEACAM5, CEACAM6, CELF2, CFB, CFD, CFLAR, CLDN7, CLU, CNN1, COL1A1, COL1A2, COL3A1, CRYAB, CSRP2, CTSD, CYB5R1, CYFIP2, CYP4B1, DCN, DEFB1, DNAJB2, DSP, DUSP1, DUSP10,
EFNA1, ELF3, EXPH5, F13A1, FBLN1, FGF9, FXYD3, GAA, GATA3, GLUL, GM2A, GPNMB, GPX2, GSTM3, GUSBP3, H2AC6, H2BC5, HBB, HCAR3, HPGD, HSPB8, ID2, IFI27, IFITM1, IGBP1,
IGFBP3, IL1B, IRF6, ISG15, JUN, JUP, KDM5B, KLHL24, KRT15, KRT19, KRT4, KRT8, LAMP2, LCN2, LGALS3BP, LIMK2, LUM, MAN1A1, MARCHF2, MATN2, METRN, MFAP5, MME, MMP12, MUC1,
MXI1, MXRA5, MYL9, NEBL, NPIPB3, NUPR1, ORAI3, PALLD, PDCD4, PDLIM1, PGGHG, PIK3C2B, PLAAT4, PNRC1, PPL, PRSS8, PSAP, PYCARD, RAB25, RARRES1, RARRES2, RASSF2, RCN1, RETREG1, RUNX1T1,
S100A4, SCGB1A1, SCNN1A, SCPEP1, SEL1L3, SERPINA3, SERPINF1, SLC1A1, SLC67A1, SLC7A7, SOD2, SPINT1, SPINT2, STK38L, STOM, STS, SULF1, SULT1A1, SULT1C2, SYBU, SYNE2, SYNPO, SYT17, TACSTD2, TCEAL4,
TMC5, TMT1A, TNFSF10, TP53I3, TPD52L1, TRAPPC6A, TRIM16, TRIM22, TRIM29, TSC22D3, TUBA1A, VAMP8, WFDC2, YPEL5

Decreased expression (161):
CCNE2, UBE2S, SPDL1, NT5E, MCM2, TM4SF1, FOXM1, SERPINE2, CENPA, DNAJC9, SLC20A1, CDKN2C, BUB1, CEP55, MYBPC1, DONSON, RRM2, EXO1, UBE2C, FBXO5, PCNA, FEN1, PHGDH, UPP1, CENPU,
CCNF, EREG, KIF18B, NDC80, TUBG1, AURKA, BIRC5, RFC3, PARP2, MCM10, RFC5, TPX2, NEK2, RANBP1, DUSP6, LBR, LSM6, KIF15, KIF14, HMGB2, DTL, PHLDA1, MYBL1, USP1, MCM7,
GINS1, NEIL3, STMN1, SNRPB, CENPN, H2AZ1, SMC4, MELK, KPNA2, GAL, ECT2, CSE1L, ZWINT, KIF20A, TTK, MYBL2, DDX39A, CENPF, TRIP13, HJURP, EMG1, PRIM1, SHCBP1, EZH2, CDC20,
MCM3, MKI67, TOP2A, SPRY4, ESPL1, CDK1, RAD51AP1, SMC2, HSD17B2, SLBP, NCAPG2, RRM1, PHLDA2, ETV5, GINS2, CKS1B, ANP32E, TMEM97, IL13RA2, PBK, MCM4, SH2B3, NOP56, SMOX, KIF4A,
PTTG1, NCAPH, DTYMK, FANCG, TYMS, CDCA3, DUSP4, RACGAP1, DEPDC1, LMNB1, KIF11, HMMR, UAP1, RFC4, PSAT1, GTSE1, PCLAF, CDC25A, CDCA4, CCNA2, ANP32B, VRK1, CHEK2, CDC6, LIG1,
MCM5, DKK1, NAV3, CCNB2, TMEM158, TIPIN, IFRD2, MCM6, TUBB4B, ASF1B, SRM, COPS7A, RNASEH2A, IER3, DBF4, EIF4EBP1, TACC3, PRC1, FOSL1, HMGA2, NRGN, FST, MAD2L1, H4C3, DLGAP5,
ASPM, PLK1, SPC25, CDKN3, SATB2, APOBEC3B, SPRY2, NCAPG, ATAD2, TMPO, EXOSC9

Set: BRD-K37687095_AZD-8330_MCF10A_24_h_0.37_um
